Quisinostat
Homo sapiens, Harmonizome dataset DeepCoverMOA Drug Mechanisms of Action

Link: https://pubchem.ncbi.nlm.nih.gov/compound/11538455
Set type: drug perturbation
Association: gene-small molecule associations by differential expression of gene following small molecule perturbation
Measurement: protein expression by mass spectrometry

High expression (100):
- DHRS2 (dehydrogenase/reductase 2)
- IRF7 (interferon regulatory factor 7)
- CRISPLD2 (cysteine rich secretory protein LCCL domain containing 2)
- PEG10 (paternally expressed 10)
- CCN2 (cellular communication network factor 2)
- VGF (VGF nerve growth factor inducible)
- CDKN1C (cyclin dependent kinase inhibitor 1C)
- CCND3 (cyclin D3)
- ABHD2 (abhydrolase domain containing 2, acylglycerol lipase)
- CLU (clusterin)
- SERPINI1 (serpin family I member 1)
- NEU1 (neuraminidase 1)
- MYH15 (myosin heavy chain 15)
- EPPK1 (epiplakin 1)
- BAIAP3 (BAI1 associated protein 3)
- ABAT (4-aminobutyrate aminotransferase)
- CRYM (crystallin mu)
- ARG2 (arginase 2)
- ATF3 (activating transcription factor 3)
- MIDN (midnolin)
- CYP1A1 (cytochrome P450 family 1 subfamily A member 1)
- ANGPTL4 (angiopoietin like 4)
- TUFT1 (tuftelin 1)
- DAAM1 (dishevelled associated activator of morphogenesis 1)
- SORBS1 (sorbin and SH3 domain containing 1)
- SERPINE1 (serpin family E member 1)
- DNAAF3 (dynein axonemal assembly factor 3)
- MT1X (metallothionein 1X)
- SREBF1 (sterol regulatory element binding transcription factor 1)
- ODC1 (ornithine decarboxylase 1)
- CORO1A (coronin 1A)
- CA8 (carbonic anhydrase 8 (inactive))
- VASN (vasorin)
- TPPP (tubulin polymerization promoting protein)
- MAP2 (microtubule associated protein 2)
- NCKAP5L (NCK associated protein 5 like)
- GCH1 (GTP cyclohydrolase 1)
- NOVA1 (NOVA alternative splicing regulator 1)
- PNPLA2 (patatin like domain 2, triacylglycerol lipase)
- GFPT2 (glutamine--fructose-6-phosphate transaminase 2)
- JUN (Jun proto-oncogene, AP-1 transcription factor subunit)
- FCHO1 (FCH and mu domain containing endocytic adaptor 1)
- LPIN1 (lipin 1)
- CPA4 (carboxypeptidase A4)
- TDRKH (tudor and KH domain containing)
- DNAJB1 (DnaJ heat shock protein family (Hsp40) member B1)
- CLIC3 (CLIC family member 3)
- CDKN1A (cyclin dependent kinase inhibitor 1A)
- HPCAL4 (hippocalcin like 4)
- DPYSL4 (dihydropyrimidinase like 4)
- MLF1 (myeloid leukemia factor 1)
- IDI1 (isopentenyl-diphosphate delta isomerase 1)
- PLA2G15 (phospholipase A2 group XV)
- NAT1 (N-acetyltransferase 1)
- SMPD1 (sphingomyelin phosphodiesterase 1)
- MFGE8 (milk fat globule EGF and factor V/VIII domain containing)
- ZER1 (zyg-11 related cell cycle regulator)
- PPP1R15A (protein phosphatase 1 regulatory subunit 15A)
- CAPN5 (calpain 5)
- SRXN1 (sulfiredoxin 1)
- GCDH (glutaryl-CoA dehydrogenase)
- PLCD1 (phospholipase C delta 1)
- BAIAP2 (BAR/IMD domain containing adaptor protein 2)
- HYKK (hydroxylysine kinase)
- KIAA0513 (KIAA0513)
- MAP1A (microtubule associated protein 1A)
- SLC9A1 (solute carrier family 9 member A1)
- LRRC58 (leucine rich repeat containing 58)
- ZCCHC24 (zinc finger CCHC-type containing 24)
- RAB3A (RAB3A, member RAS oncogene family)
- SPSB3 (splA/ryanodine receptor domain and SOCS box containing 3)
- H1-0 (H1.0 linker histone)
- CSRP2 (cysteine and glycine rich protein 2)
- ALAD (aminolevulinate dehydratase)
- LZTS1 (leucine zipper tumor suppressor 1)
- FBXO33 (F-box protein 33)
- DERPC (DERPC proline and glycine rich nuclear protein)
- IRF6 (interferon regulatory factor 6)
- ABCB4 (ATP binding cassette subfamily B member 4)
- ZNF324 (zinc finger protein 324)
- ZNF611 (zinc finger protein 611)
- TPRN (taperin)
- PDE2A (phosphodiesterase 2A)
- BPGM (bisphosphoglycerate mutase)
- STAT3 (signal transducer and activator of transcription 3)
- CPEB4 (cytoplasmic polyadenylation element binding protein 4)
- TK1 (thymidine kinase 1)
- ERN1 (endoplasmic reticulum to nucleus signaling 1)
- EPB41L5 (erythrocyte membrane protein band 4.1 like 5)
- GM2A (ganglioside GM2 activator)
- HID1 (HID1 domain containing)
- ALDOC (aldolase, fructose-bisphosphate C)
- TAOK3 (TAO kinase 3)
- OS9 (OS9 endoplasmic reticulum lectin)
- SNCA (synuclein alpha)
- GLDC (glycine decarboxylase)
- SNAP29 (synaptosome associated protein 29)
- RAET1G (retinoic acid early transcript 1G)
- THEMIS2 (thymocyte selection associated family member 2)
- IGSF8 (immunoglobulin superfamily member 8)

Low expression (100):
- LTBR (lymphotoxin beta receptor)
- EREG (epiregulin)
- TRIB1 (tribbles pseudokinase 1)
- NRIP1 (nuclear receptor interacting protein 1)
- SGCE (sarcoglycan epsilon)
- MMP14 (matrix metallopeptidase 14)
- PDE4B (phosphodiesterase 4B)
- HOXB8 (homeobox B8)
- KLF3 (KLF transcription factor 3)
- GTF2IRD1 (GTF2I repeat domain containing 1)
- DUSP4 (dual specificity phosphatase 4)
- TYRO3 (TYRO3 protein tyrosine kinase)
- SLC16A6 (solute carrier family 16 member 6)
- TGIF1 (TGFB induced factor homeobox 1)
- TSPAN5 (tetraspanin 5)
- PLAU (plasminogen activator, urokinase)
- HS6ST2 (heparan sulfate 6-O-sulfotransferase 2)
- ARHGEF39 (Rho guanine nucleotide exchange factor 39)
- KIF27 (kinesin family member 27)
- GJB3 (gap junction protein beta 3)
- ADAM19 (ADAM metallopeptidase domain 19)
- MCOLN2 (mucolipin TRP cation channel 2)
- TNS2 (tensin 2)
- CDC25A (cell division cycle 25A)
- HOXB7 (homeobox B7)
- SLC26A11 (solute carrier family 26 member 11)
- PITX1 (paired like homeodomain 1)
- IRX4 (iroquois homeobox 4)
- SOCS6 (suppressor of cytokine signaling 6)
- EHF (ETS homologous factor)
- ID1 (inhibitor of DNA binding 1)
- TMEM97 (transmembrane protein 97)
- EPB41L1 (erythrocyte membrane protein band 4.1 like 1)
- PHLDA1 (pleckstrin homology like domain family A member 1)
- KCNN4 (potassium calcium-activated channel subfamily N member 4)
- F3 (coagulation factor III, tissue factor)
- ADGRG6 (adhesion G protein-coupled receptor G6)
- PSRC1 (proline and serine rich coiled-coil 1)
- AEN (apoptosis enhancing nuclease)
- NR1D1 (nuclear receptor subfamily 1 group D member 1)
- CCNA2 (cyclin A2)
- MLPH (melanophilin)
- PLIN2 (perilipin 2)
- DDR1 (discoidin domain receptor tyrosine kinase 1)
- SENP6 (SUMO specific peptidase 6)
- HOXB4 (homeobox B4)
- KANSL1 (KAT8 regulatory NSL complex subunit 1)
- MID1IP1 (MID1 interacting protein 1)
- KLHL42 (kelch like family member 42)
- HAS3 (hyaluronan synthase 3)
- TNS4 (tensin 4)
- KEAP1 (kelch like ECH associated protein 1)
- IRF2 (interferon regulatory factor 2)
- UCK2 (uridine-cytidine kinase 2)
- TCF12 (transcription factor 12)
- PRNP (prion protein (Kanno blood group))
- RGS3 (regulator of G protein signaling 3)
- ATXN7L3 (ataxin 7 like 3)
- ZNF217 (zinc finger protein 217)
- TRAF3 (TNF receptor associated factor 3)
- PRELID3B (PRELI domain containing 3B)
- MET (MET proto-oncogene, receptor tyrosine kinase)
- HOXB9 (homeobox B9)
- SLC20A1 (solute carrier family 20 member 1)
- CDCA7 (cell division cycle associated 7)
- WEE1 (WEE1 G2 checkpoint kinase)
- CCNA1 (cyclin A1)
- ZNF777 (zinc finger protein 777)
- ZBTB1 (zinc finger and BTB domain containing 1)
- TCF3 (transcription factor 3)
- ESCO2 (establishment of sister chromatid cohesion N-acetyltransferase 2)
- CXXC5 (CXXC finger protein 5)
- SLC2A1 (solute carrier family 2 member 1)
- GMNN (geminin DNA replication inhibitor)
- NR1D2 (nuclear receptor subfamily 1 group D member 2)
- TMEM200A (transmembrane protein 200A)
- ZFX (zinc finger protein X-linked)
- TNRC18 (trinucleotide repeat containing 18)
- ADGRF1 (adhesion G protein-coupled receptor F1)
- RNF115 (ring finger protein 115)
- ZNF114 (zinc finger protein 114)
- VCAN (versican)
- CDC25B (cell division cycle 25B)
- PLEKHA3 (pleckstrin homology domain containing A3)
- ELFN1 (extracellular leucine rich repeat and fibronectin type III domain containing 1)
- N4BP2L2 (NEDD4 binding protein 2 like 2)
- PCLAF (PCNA clamp associated factor)
- PATZ1 (POZ/BTB and AT hook containing zinc finger 1)
- AXL (AXL receptor tyrosine kinase)
- BTG3 (BTG anti-proliferation factor 3)
- ZNF142 (zinc finger protein 142)
- SNX10 (sorting nexin 10)
- MROH6 (maestro heat like repeat family member 6)
- SLC10A4 (solute carrier family 10 member 4)
- SLC38A2 (solute carrier family 38 member 2)
- TNFRSF1A (TNF receptor superfamily member 1A)
- FAT1 (FAT atypical cadherin 1)
- ADGRG1 (adhesion G protein-coupled receptor G1)
- BCAR3 (BCAR3 adaptor protein, NSP family member)
- BICRAL (BICRA like chromatin remodeling complex associated protein)
